Set: BRD-A80502530_-666_MCF7_24.0_h_10.0_um
Species: Homo sapiens
Database: Harmonizome dataset LINCS L1000 CMAP Signatures of Differentially Expressed Genes for Small Molecules
Set type: small molecule perturbation
Association: gene-small molecule associations by differential expression of gene following small molecule perturbation
Measurement: gene expression by L1000 assay

Increased expression (185):
1060P11.3, ACSL1, ADM, AKIRIN1, AP1G1, ARID4B, ARL6IP1, ARPP19, ATF3, ATG12, ATP1B1, ATP6V0C, ATP6V1D, AUTS2, BACH1, BRD2, BTG3, CA1, CCL20, CCNL1, CD55, CDK17, CENPE, CLEC2B, CLK4,
CLSTN1, COL11A1, COL1A1, COL5A2, CPA3, CREM, CSGALNACT2, CSRP2, CXADR, CXCL8, CYLD, DCP1A, DDIT3, DDX3X, DNAJB9, DUSP1, DYRK1A, EGR1, EIF1B, EMP1, ENPP2, EREG, EZR, F2RL1, FBXO11,
FKBP14, FNDC3B, FOS, FOSL1, GABPB1, GLS, GPATCH8, GPR37, GPRC5A, GREM1, H1-2, H2AC6, H2AC8, H2BC21, H2BC4, H2BC5, H2BC8, H2BC9, H3C10, HLA-B, HLA-G, HOPX, HOXA1, HSPA13, ID4,
IFRD1, IGF2BP3, IGFBP3, IKZF5, IL13RA2, IL1A, IL7R, INSR, IST1, KAT6A, KCNJ15, KDM3A, KDM5B, KDM6A, KHDC4, KHDRBS1, KLF10, KLHL24, LAMTOR3, MAP1LC3B, MIR22HG, MKRN1, MT1E, MTCH1, MTF2,
NDEL1, NEU1, NFAT5, NFKBIB, NR4A3, NRG1, NRIP3, NUP58, OGA, OSER1, PAFAH1B1, PKN2, PLOD2, PNISR, PPP1R15A, PSPC1, PTBP2, PTTG1, PUM1, RAB8B, RAPGEF2, RB1CC1, RBM25, RBM5, RBP4,
RCOR1, REL, RGCC, RIOK3, RIT1, RLF, RNF11, RNMT, RP2, RRN3, RSRC2, RSRP1, RYBP, SAMSN1, SAT1, SCG2, SDC2, SEC14L1, SEC24A, SENP6, SERINC1, SERPINB2, SLC35F5, SMNDC1, SPAG9,
SRSF7, SST, STK17A, STK17B, SWAP70, TAC1, TANK, TCF7L2, TENT5A, TERF2IP, TEX10, THBS1, TIPARP, TLK2, TMEM41B, TNFAIP3, TNFAIP6, TNFRSF12A, TRA2A, TREM1, TSC22D2, TUFT1, TXNIP, UBAP1, UBXN7,
UFM1, USP34, VAMP1, WDR47, WSB1, YTHDC1, ZMYM2, ZMYM5, ZNF292, ZNF430

Decreased expression (233):
AARS1 ACAT1 ADO ADSL AGR2 AHNAK AIMP2 AKR1B1 AKR1B10 ALDH3A1 ALDH5A1 ANP32A ANXA4 ANXA9 APEX1 AQP3 ARHGAP1 ARPC1B ASB13 ASNS ATIC ATMIN ATP1A2 ATP2A3 B3GNT1
BDH1 BNIP3 BRCC3 C2CD5 CA12 CANT1 CARD10 CBS CDK4 CEBPA CETN3 CHMP7 CKAP4 CMAS CNDP2 COA3 COX11 CP CPNE3 CRISP3 CSK CTBP1 CTSL CX3CR1 CXCL12
CYBC1 DCPS DDX17 DEFB1 DES DIXDC1 DMAC2L DNPH1 DPYSL2 EIF4EBP1 ELOVL6 EPRS1 ESR1 FANCF FBP1 FCGBP FH FUT8 FXYD2 GALE GALNT12 GALNT7 GAS1 GATD3 GGCT
GINS1 GLOD4 GPD1L GPX2 GTF3A GYG1 HADH HSPA8 ICAM3 IDH1 IDH2 IGFBP1 IMP3 IMPA2 IMPDH2 IRAK1 KCNMA1 KCTD12 KDELR3 KRT19 LAMA5 LGALS3 LGALS3BP LGR5 LIPA
LSM2 LY6E LYPLA1 MAGEF1 MANSC1 MAPKAPK5 MB MCCC2 MCM6 MGP MLPH MOCS2 MREG MRPL15 MRPL24 MRPL3 MRPS16 MRPS33 MSMB MTHFD1 MUC5B MYB MYC MYO5C NARS2
NBN NHERF1 NIPSNAP1 NIT2 NMI NOL3 NPEPL1 NRCAM NSMCE4A NT5E NTHL1 NUP37 NUPR1 OXLD1 PCK2 PCLAF PCYOX1L PDS5A PDZK1 PDZRN3 PFKP PHYH PLAT PMS1 POLE2
POLG2 POLR2I POP4 PPA2 PPM1H PPP1R3C PRIM1 PRKCA PRKDC PRSS23 PSAT1 PWP1 PYGL R3HDM2 RAB31 RAD51C RAP1GAP RARRES1 RARRES2 RFX5 RIOX2 RNASEH2A RNASET2 RNF187 RPS4Y1
RRS1 RUVBL1 RXYLT1 S100A14 SAMM50 SCD SERPINA3 SERPINB6 SH3TC1 SLC16A5 SLC25A46 SLC2A4RG SLC39A6 SMARCA2 SMCO4 SORD SPATA20 SPDEF SPG21 STAMBP STC1 STEAP3 STRA13 SUCLG2 SVIL
TARBP1 TBC1D16 TBC1D9 TCEA2 TCN1 TFF1 TFF3 THYN1 TLE1 TNNC1 TP53 TPD52L1 TPM1 TRAPPC12 TRIP13 TSEN2 TSPAN8 TST TUBB TUBG1 TYMS UBL4A UCP2 UGT2B28 UNG
URI1 WASHC3 WFDC2 XBP1 XPOT ZIC1 ZNF185 ZWINT
